Organism: Homo sapiens
Source: Harmonizome dataset Carcinogenome Chemical Perturbation Carcinogenicity Signatures
Set type: small molecule perturbation
Association: gene-small molecule perturbation associations by differential expression of gene following small molecule perturbation
Measurement: gene expression by L1000 assay

Increased expression (20):
- SPAG4 (sperm associated antigen 4)
- SCRN1 (secernin 1)
- EPHB2 (EPH receptor B2)
- MYC (MYC proto-oncogene, bHLH transcription factor)
- FBXO11 (F-box protein 11)
- CENPE (centromere protein E)
- ID2 (inhibitor of DNA binding 2)
- ACOD1 (aconitate decarboxylase 1)
- PIH1D1 (PIH1 domain containing 1)
- SCCPDH (saccharopine dehydrogenase (putative))
- AUNIP (aurora kinase A and ninein interacting protein)
- BACE2 (beta-secretase 2)
- SETD6 (SET domain containing 6, protein lysine methyltransferase)
- PLAGL1 (PLAG1 like zinc finger 1)
- TRH (thyrotropin releasing hormone)
- LDLRAP1 (low density lipoprotein receptor adaptor protein 1)
- PEX11A (peroxisomal biogenesis factor 11 alpha)
- WRN (WRN RecQ like helicase)
- PDE3B (phosphodiesterase 3B)
- TSPAN4 (tetraspanin 4)

Decreased expression (21):
CCNB1, CTNND1, COG2, NGRN, GDF15, TENT4A, GTF2B, TLK2, NUSAP1, CRK, CLTB, FASTKD5, ARID4B, GOLT1A, ZBTB5, PRR15L, STAP2, SUPV3L1, PIK3C2B, ULK1, INSIG1

Gene set: CRCGN015_MCF10A.WT.HP_24H:H14
methyl methacrylate 32.81 um perturbation at 24 h in MCF10A.WT.HP (Carcinogenome)
